Organism: Homo sapiens
Source: Harmonizome dataset CMAP Signatures of Differentially Expressed Genes for Small Molecules
Set type: small molecule perturbation
Association: gene-small molecule associations by differential expression of gene following small molecule perturbation
Measurement: gene expression by microarray

Increased expression (100):
- AREG (amphiregulin)
- ARHGAP25 (Rho GTPase activating protein 25)
- ARID5B (AT-rich interaction domain 5B)
- ARK2N (arkadia (RNF111) N-terminal like PKA signaling regulator 2N)
- ARL4C (ARF like GTPase 4C)
- AVPI1 (arginine vasopressin induced 1)
- BCL3 (BCL3 transcription coactivator)
- BDNF (brain derived neurotrophic factor)
- BIRC3 (baculoviral IAP repeat containing 3)
- BRF2 (BRF2 general transcription factor IIIB subunit)
- BTG2 (BTG anti-proliferation factor 2)
- CCL20 (C-C motif chemokine ligand 20)
- CD70 (CD70 molecule)
- CDKN2AIP (CDKN2A interacting protein)
- CFLAR (CASP8 and FADD like apoptosis regulator)
- CREM (cAMP responsive element modulator)
- CXCR5 (C-X-C motif chemokine receptor 5)
- DNAH17 (dynein axonemal heavy chain 17)
- DUSP1 (dual specificity phosphatase 1)
- DUSP2 (dual specificity phosphatase 2)
- DUSP4 (dual specificity phosphatase 4)
- EGR2 (early growth response 2)
- EGR3 (early growth response 3)
- ETS2 (ETS proto-oncogene 2, transcription factor)
- FCAR (Fc alpha receptor)
- FCMR (Fc mu receptor)
- FILIP1L (filamin A interacting protein 1 like)
- FOS (Fos proto-oncogene, AP-1 transcription factor subunit)
- FOSB (FosB proto-oncogene, AP-1 transcription factor subunit)
- G0S2 (G0/G1 switch 2)
- GABARAPL1 (GABA type A receptor associated protein like 1)
- GADD45B (growth arrest and DNA damage inducible beta)
- GEM (GTP binding protein overexpressed in skeletal muscle)
- GPR183 (G protein-coupled receptor 183)
- GPR65 (G protein-coupled receptor 65)
- H1-0 (H1.0 linker histone)
- H1-3 (H1.3 linker histone, cluster member)
- H2AC6 (H2A clustered histone 6)
- H2BC5 (H2B clustered histone 5)
- HBEGF (heparin binding EGF like growth factor)
- HCAR3 (hydroxycarboxylic acid receptor 3)
- HIVEP2 (HIVEP zinc finger 2)
- HLX (H2.0 like homeobox)
- HOXA5 (homeobox A5)
- HOXA9 (homeobox A9)
- ID3 (inhibitor of DNA binding 3)
- IER3 (immediate early response 3)
- IKBKE (inhibitor of nuclear factor kappa B kinase subunit epsilon)
- IL10RA (interleukin 10 receptor subunit alpha)
- IL19 (interleukin 19)
- IL1B (interleukin 1 beta)
- IL1RN (interleukin 1 receptor antagonist)
- IL24 (interleukin 24)
- ISG20 (interferon stimulated exonuclease gene 20)
- JUN (Jun proto-oncogene, AP-1 transcription factor subunit)
- KLF10 (KLF transcription factor 10)
- KYNU (kynureninase)
- LAMB3 (laminin subunit beta 3)
- LAX1 (lymphocyte transmembrane adaptor 1)
- LCP2 (lymphocyte cytosolic protein 2)
- LILRA2 (leukocyte immunoglobulin like receptor A2)
- LRP5L (LDL receptor related protein 5 like (pseudogene))
- MCL1 (MCL1 apoptosis regulator, BCL2 family member)
- MEF2C (myocyte enhancer factor 2C)
- MYO5C (myosin VC)
- NFKBIA (NFKB inhibitor alpha)
- NFKBIE (NFKB inhibitor epsilon)
- NR4A1 (nuclear receptor subfamily 4 group A member 1)
- NR4A2 (nuclear receptor subfamily 4 group A member 2)
- NR4A3 (nuclear receptor subfamily 4 group A member 3)
- OLR1 (oxidized low density lipoprotein receptor 1)
- OSM (oncostatin M)
- PDE4B (phosphodiesterase 4B)
- PDE4D (phosphodiesterase 4D)
- PLSCR1 (phospholipid scramblase 1)
- PRDM1 (PR/SET domain 1)
- PTGS2 (prostaglandin-endoperoxide synthase 2)
- PTX3 (pentraxin 3)
- RAB20 (RAB20, member RAS oncogene family)
- RGS2 (regulator of G protein signaling 2)
- RHOB (ras homolog family member B)
- RIN3 (Ras and Rab interactor 3)
- RNF25 (ring finger protein 25)
- SAMSN1 (SAM domain, SH3 domain and nuclear localization signals 1)
- SH3TC1 (SH3 domain and tetratricopeptide repeats 1)
- ST7L (suppression of tumorigenicity 7 like)
- TGFBR3 (transforming growth factor beta receptor 3)
- THBS1 (thrombospondin 1)
- THEMIS2 (thymocyte selection associated family member 2)
- TIPARP (TCDD inducible poly(ADP-ribose) polymerase)
- TNFAIP3 (TNF alpha induced protein 3)
- TNFSF10 (TNF superfamily member 10)
- TNFSF14 (TNF superfamily member 14)
- TRAF3IP3 (TRAF3 interacting protein 3)
- TRIM23 (tripartite motif containing 23)
- TXNIP (thioredoxin interacting protein)
- ZMYM5 (zinc finger MYM-type containing 5)
- ZNF227 (zinc finger protein 227)
- ZNF230 (zinc finger protein 230)
- ZSCAN12 (zinc finger and SCAN domain containing 12)

Decreased expression (98):
- LRP8 (LDL receptor related protein 8)
- MMD (monocyte to macrophage differentiation associated)
- FAT1 (FAT atypical cadherin 1)
- MCM3AP-AS1 (MCM3AP antisense RNA 1)
- LRFN4 (leucine rich repeat and fibronectin type III domain containing 4)
- FAM168B (family with sequence similarity 168 member B)
- MICB (MHC class I polypeptide-related sequence B)
- SCML1 (Scm polycomb group protein like 1)
- CAPN15 (calpain 15)
- RAD54L (RAD54 like)
- MAT2A (methionine adenosyltransferase 2A)
- ZC4H2 (zinc finger C4H2-type containing)
- RGS16 (regulator of G protein signaling 16)
- RAB33A (RAB33A, member RAS oncogene family)
- DPY19L2P2 (DPY19L2 pseudogene 2)
- PPFIA4 (PPFI scaffold protein A4)
- NACC2 (NACC family member 2)
- MSMO1 (methylsterol monooxygenase 1)
- CTPS1 (CTP synthase 1)
- ZNF493 (zinc finger protein 493)
- PDZD8 (PDZ domain containing 8)
- WT1-AS (WT1 antisense RNA)
- BTBD18 (BTB domain containing 18)
- CEL (carboxyl ester lipase)
- NTSR1 (neurotensin receptor 1)
- ANXA2P2 (annexin A2 pseudogene 2)
- SPON2 (spondin 2)
- ABCC4 (ATP binding cassette subfamily C member 4 (PEL blood group))
- URB2 (URB2 ribosome biogenesis homolog)
- SUPT16H (SPT16 homolog, facilitates chromatin remodeling subunit)
- GET1 (guided entry of tail-anchored proteins factor 1)
- LPGAT1 (lysophosphatidylglycerol acyltransferase 1)
- ABCD3 (ATP binding cassette subfamily D member 3)
- CALU (calumenin)
- LRRC37A2 (leucine rich repeat containing 37 member A2)
- SACS (sacsin molecular chaperone)
- NETO2 (neuropilin and tolloid like 2)
- HILPDA (hypoxia inducible lipid droplet associated)
- CDT1 (chromatin licensing and DNA replication factor 1)
- SPP1 (secreted phosphoprotein 1)
- CHST12 (carbohydrate sulfotransferase 12)
- PHC1 (polyhomeotic homolog 1)
- KBTBD11 (kelch repeat and BTB domain containing 11)
- RNF44 (ring finger protein 44)
- SLC39A14 (solute carrier family 39 member 14)
- URI1 (URI1 prefoldin like chaperone)
- RPS6KA2 (ribosomal protein S6 kinase A2)
- RUFY2 (RUN and FYVE domain containing 2)
- SMC5 (structural maintenance of chromosomes 5)
- CBX6 (chromobox 6)
- SLC1A5 (solute carrier family 1 member 5)
- SHPK (sedoheptulokinase)
- SNHG3 (small nucleolar RNA host gene 3)
- FOXD1 (forkhead box D1)
- SYNE3 (spectrin repeat containing nuclear envelope family member 3)
- CHAC1 (ChaC glutathione specific gamma-glutamylcyclotransferase 1)
- ARB2A (ARB2 cotranscriptional regulator A)
- CCNE1 (cyclin E1)
- CD302 (CD302 molecule)
- SLC44A1 (solute carrier family 44 member 1)
- MFHAS1 (multifunctional ROCO family signaling regulator 1)
- HYMAI (hydatidiform mole associated and imprinted)
- SCAF4 (SR-related CTD associated factor 4)
- ZNF395 (zinc finger protein 395)
- CERK (ceramide kinase)
- CAMLG (calcium modulating ligand)
- KLF11 (KLF transcription factor 11)
- CLGN (calmegin)
- TNF (tumor necrosis factor)
- RTL10 (retrotransposon Gag like 10)
- INSIG1 (insulin induced gene 1)
- ACVR2B (activin A receptor type 2B)
- HMGA2 (high mobility group AT-hook 2)
- SS18L1 (SS18L1 subunit of BAF chromatin remodeling complex)
- ADM (adrenomedullin)
- SETD1A (SET domain containing 1A, histone lysine methyltransferase)
- FJX1 (four-jointed box kinase 1)
- ULK1 (unc-51 like autophagy activating kinase 1)
- VLDLR (very low density lipoprotein receptor)
- NLK (nemo like kinase)
- CBX7 (chromobox 7)
- HELLS (helicase, lymphoid specific)
- GNRH1 (gonadotropin releasing hormone 1)
- OPA1 (OPA1 mitochondrial dynamin like GTPase)
- TMEM120B (transmembrane protein 120B)
- TLCD3A (TLC domain containing 3A)
- LRRC20 (leucine rich repeat containing 20)
- C2CD2 (C2 calcium dependent domain containing 2)
- AGPAT5 (1-acylglycerol-3-phosphate O-acyltransferase 5)
- ELP6 (elongator acetyltransferase complex subunit 6)
- XRCC2 (X-ray repair cross complementing 2)
- PNOC (prepronociceptin)
- PALB2 (partner and localizer of BRCA2)
- MYC (MYC proto-oncogene, bHLH transcription factor)
- GPNMB (glycoprotein nmb)
- PRDM13 (PR/SET domain 13)
- CCNE2 (cyclin E2)
- ZDHHC14 (zDHHC palmitoyltransferase 14)

Gene set: cephaeline-2429
